CS-1657
Homo sapiens, Enrichr library LINCS L1000 Chem Pert Consensus Sigs

Set type: genes differentially expressed after treatment with a drug or compound
Resource: https://maayanlab.cloud/sigcom-lincs/#/Download

Up-regulated or higher (245):
ALB, CRIP1, TIMM17B, HACD3, APOD, CASP7, SCNN1A, MMP10, GC, SERPINA5, IFITM1, LTBP1, ZNF395, COMP, CAMK2N1, MTCH2, PLAAT3, CELSR1, SCGB2A2, GAL, S100A2, COMMD10, MRPL15, CFTR, ENPP4,
MUC1, EFHD1, OVOL2, TOX, LRRC17, EIF2S3, AKR1B10, KRT19, PRDX3, SRPX2, HP, PLEKHF2, MECOM, TCL1A, GPM6B, GRIA2, RIMBP2, MS4A1, CFH, HMGA1, CXCL1, ATP6V1A, DLD, ATP2B2, DEPP1,
NT5E, FGFR2, CALB1, ANXA3, HMGCS2, IKBKB, FGB, KIAA0040, TUBB, PODXL, TPD52, EXT1, KRT8, SLC12A2, PEX11B, APOL1, MRPL42, DNAJC12, INHBB, VTCN1, AK4, SPON1, MMP7, ACSM3, SPRY1,
KRT18, PAK1, MRPL48, LAGE3, GPM6A, QRSL1, SLPI, POMP, BUB3, NMI, COL18A1, AEBP1, ECM1, SAMD9, CAV2, ASPH, CLNS1A, SULT1C2, CEP57, ECI2, ELF3, SOX17, COL6A1, PFDN5, SPA17,
FOXA2, RPS5, HMGN5, CRIP2, HPGD, POLR2I, HMGN3, TMEM126B, DSTN, BLNK, COL1A2, COG2, PBX1, SCGB1D2, NR2F6, SCYL3, DEFB1, PRKAR2B, FGFR3, LAMA5, LRIG1, MET, HAL, MXRA5, GSPT2,
TMPRSS3, CARHSP1, CHCHD7, ERH, FADD, UGT2B15, MYB, LMNB1, VTI1B, PERP, SLC3A1, S100A8, ALCAM, QDPR, HOXB7, MNAT1, PPA1, HILPDA, HBB, RESF1, PTGS1, PEBP1, MRPS28, ALDH1A1, ACTB,
NMU, GATA3, TLR4, MMP11, GLUL, WFDC2, METTL18, LTF, TAGLN2, DEPTOR, RUBCNL, GJA1, CST6, VSNL1, MMD, PWP1, UPK1B, BHLHE41, IGFBP4, MAT2B, CLEC2B, PLPP2, HSP90AA1, ADD3, JCHAIN,
RBM3, SCGB2A1, KMO, IGFBP2, RGS13, UBE2E3, HABP2, GALNT7, LEFTY1, ATP6V1D, VAMP4, RBM47, BIK, MUC16, CFB, RAMP1, SEMA5A, UCHL1, L1TD1, OXTR, ANXA4, PTGIS, CDC20, COX7B, TXNDC9,
KLK6, PDGFRA, ANO1, OLFM4, GRB7, NAT1, ARNT2, NNMT, MREG, IFT122, ICA1, SCEL, SULF1, TM4SF4, AMMECR1, CA8, E2F5, HOXB6, RHOH, SERPINB9, RNASE1, RNF146, MSX1, ESRP1, CP,
GPATCH8, FADS3, SELENOP, GPRC5B, SPINK1, EREG, AMIGO2, STX18, IL1R1, PUF60, CD59, PCK1, CFI, RCAN2, HEBP2, NPY1R, MUC4, VPS72, CLEC3B, TCF4

Down-regulated or lower (243):
EDNRA, KDM5A, FOSB, SGK1, BASP1, PLPP1, DDIT4, PITPNC1, FN1, SERPINA1, RAP2A, KIF5B, ATP2B1, MFNG, TNNC2, ACTA1, JOSD1, PSMD12, CALCA, OLFM1, LYZ, KLF9, ATP2A2, CDC42EP3, MID1,
AZU1, IFRD2, HERPUD1, FOXD1, MYO1F, MMP9, RPS6KA1, USP13, NEFM, HMOX1, SPHK1, HK2, TMSB15A, TFF1, CD36, MICAL1, TMEM41B, SPAG9, ARMCX1, ACSL1, ATP8A1, CHD9, DNAJB1, PDPK1, STAM,
FOXO3, CHD1, LGALS1, PYCARD, ARHGAP6, NR2F2, BCKDK, LGALS2, POSTN, SLC24A3, AHCYL2, CRABP1, RRP12, NR4A2, COL16A1, EIF2AK3, ROBO1, OSBPL1A, CTSH, CD3D, WIPI1, IER5, SUCLG2, TIMM9, RYBP,
IER3, RNF128, PEG3, RBL2, JMJD6, NID1, NELL2, LGALS3, ISG15, GSK3B, EOGT, STK10, IFRD1, WDR7, CTSW, RASSF4, TENT5A, PIK3CD, NDRG1, PIEZO2, IRS2, CSF1R, ANPEP, ADGRL2, CFP,
LGALS3BP, TNFRSF10B, SLC6A14, ZFP36, SVIL, TCTA, CCL20, PPP2R5E, PPP1R15A, SULT1A2, RTN2, SLC31A1, CHRDL1, TNNI2, HSPA1A, TMEM123, CD55, SULT1A1, S100A6, FBXL12, STAG2, CST3, MACF1, COL6A3, TMEM255A,
PLAUR, ACTC1, NUDT9, TAOK3, MYOT, CXCL9, CYP1B1, SPOCK2, CEBPB, ITGB2, DES, FCN1, ARHGEF2, MAST4, PLXDC1, ATP1A2, CAPN2, ADGRG2, SLC35D1, CD93, TYROBP, WASL, ZNF331, VEGFA, CRISPLD2,
DCLK1, CYP27B1, WWC2, ZC3HAV1, HBEGF, BMP2, ABCC1, ADCY2, INHBA, TMEM158, SIK1, PAGE4, DYRK2, DPM3, TGFBI, CAPN6, AP1G1, AHNAK, CSRP1, THBS4, CREB3L2, FOXJ3, DLX2, CDR2, PDGFC,
TGFB1I1, NKX3-1, HLA-F, RCBTB2, FYB1, FGF13, PDLIM5, MT1E, AHR, HSPB8, APOBEC3B, HBD, EPB41L3, PCP4, THAP11, ATXN7, SLC2A3, NFAT5, KBTBD2, PELI1, KLHL21, ARC, SFRP1, MOAP1, NEFH,
MAFF, PDLIM3, HOMER1, ZMAT4, CSRP2, ISG20, GADD45B, NOTCH1, FCER1G, THBS1, KLF10, ENPP1, DIAPH1, GPSM3, TYMP, ARG2, FNDC3B, LST1, LPAR6, OGFRL1, TIMP3, CELF2, VPS28, COTL1, SNCA,
ATF3, AKAP8, MSMB, TNFAIP3, PHLDA2, DDX21, GNA14, BAG3, CKM, NR4A1, RGS10, TUBB6, CHST2, TNNT1, TARP, MAN2A1, RYR1, GYS1
